AB-62-TF27_1uM
Homo sapiens, Harmonizome dataset NIBR DRUG-seq U2OS MoA Box Gene Expression Profiles

Dose=1uM, (2S,4R)-N-[[2-(aminomethyl)-5-chlorophenyl]methyl]-4-[(4-chlorophenyl)methoxy]-1-[(2R)-2-(methanesulfonamido)-4-piperidin-4-ylbutanoyl]pyrrolidine-2-carboxamide (Novartis, 59765374)

Link: https://pubchem.ncbi.nlm.nih.gov/compound/59765374
Set type: drug perturbation
Association: gene-drug perturbation associations by differential expression of gene following drug perturbation
Measurement: gene expression by RNA-seq

Increased expression (2):
- LGALS3BP (galectin 3 binding protein)
- RPLP2 (ribosomal protein lateral stalk subunit P2)
